Set: Sumatriptan-1100 mg/kg in Water-Rat-Brain-3d
Species: Rattus norvegicus
Database: Enrichr library DrugMatrix
Set type: genes differentially expressed in rat or human cells and tissues after a compound
Resource: https://ntp.niehs.nih.gov/drugmatrix/

Up-regulated or higher (320):
Abcc1, Acly, Adnp, Adora3, Adra1b, Agpat1, Agpat4, Akt1, Aldoc, Ank2, Ankrd46, Apoa1, Apod, Araf, Arfgap1, Arhgap21, Arl2, Asic3, Atp1a3, Atp5mc2, Atp5mf, Atp5pb, Atp5po, Atp6v1f, Baat,
Babam1, Bach1, Bcas1, Bex3, Bin1, Brox, Btbd2, Bzw1, C17h6orf62-ps1, C19h1orf198, C1h11orf58, C1qa, C1qb, C1qbp, Calb1, Calm2, Camta2, Cbln1, Cbs, Cbx6, Ccdc136, Cd63, Cdip1, Cdipt, Cfl1,
Chd3, Chst10, Churc1, Cisd1, Ckap5, Cnksr2, Cnn3, Cnot10, Cnp, Col4a1, Commd9, Coq3, Cox18, Cox5a, Cpne9, Cryab, Csrp1, Ctss, Cycs, Dbndd2, Dennd5a, Dgcr6, Dmac1, Dpm2, Dstn,
Dynll1, Dyrk2, Dzip1, Eef1b2, Eif2s2, Eif3h, Eif4a1, Eif4g2, Elavl3, Elmo2, Exosc4, Fam107a, Fancc, Fbxo9, Fbxw5, Ar, Fem1b, Fh, Foxa3, Gabarap, Gabbr1, Gamt, Ghdc, Git1, Glmp,
Glul, Gprc5b, Gstm1, Gstp1, Guk1, Hectd1, Hnrnpk, Hnrnpm, Hrg, Hspb6, Iars1, Id2, Igfbp5, Inhbe, Iqsec2, Irak1, Itga7, Itih3, Itm2c, Itpa, Jtb, Kat2b, Kif2a, Klhl5, Klhl7,
Pnp, Kmt2b, Lamtor1, Laptm4b, Ldhb, Lgi3, Ltap1, Lzts2, Macroh2a1, Mag, Map1a, Map2k1, Map3k12, Map4k2, Mapk11, Mast3, Mast4, Mbp, Mcm3ap, Med24, Mien1, Mif, Miga2, Mmp14, Mmp2,
Mobp, Mpst, Mrfap1, Mrpl18, Mrpl27, Mrps5, Mt3, Mtarc2, Mxd4, Myh9, Naxe, Ndel1, Ndrg1, Ndufa3, Ndufaf8, Ndufb11, Ndufb7, Ndufb8, Ndufs7, Ndufv2, Nedd4, Nedd8, Nek7, Nherf1, Nisch,
Nlgn2, Nme1, Nme2, Nme3, Nnat, Nomo1, Nop10, Npc2, Nrep, Orm1, Osgep, Pabir1, Pcsk1n, Pcyt1a, Pdcd6ip, Pecr, Pfdn1, Pgam1, Pgap6, Phlda3, Phospho1, Phpt1, Pias3, Pip5k1c, Pitpnm1,
Plaat3, Plec, Plekhb1, Polr2g, Pon2, Popdc2, Ppp1r14a, Prdx2, Prkcz, Prph, Prr13, Prrt1, Psma2, Psma6, Psmc1, Psmd11, Psme1, Ptcd3, Ptgds, Pts, Rab6a, Rack1, Rai14, Ran, Rap1gap,
Rbp1, Rdh14, Rfng, RGD1561181, RGD1565157, Rheb, Rims1, Rmnd5a, Rpl10, Rpl10a, Rpl23, Rpl29, Rpl32, Rpl35a, Rpl39, Rps10, Rps15, Rps17, Rps19, Rps3a, Rps7-ps20, Rps8, S100a1, Scn1b, Scn3b,
Scn4a, Sctr, Sdhd, Sec11c, Selenom, Selenop, Selenow, Septin2, Septin4, Serpini1, Sert1, Sesn1, Sfxn5, Sgta, Shank3, Slc12a2, Slc25a3, Slc48a1, Slc6a1, Slu7, Smad5, Smim7, Smpd1, Sncb, Snrpel1,
Sod1, Son, Sptbn1, Stmn3, Svip, Synj1, Syt4, Tacr1, Tgoln2, Timcc, Timm10, Timm13, Timm17a, Tle5, Tmed10, Tmed7, Tmed9, Tmem50a, Tmem50b, Tmem59l, Tob2, Tpd52l1, Tppp3, Tprg1l, Tpt1,
Trak1, Trappc2l, Ttc19, Ttyh3, Tuba1b, Txn1, Uchl1, Ufsp2, Uqcrh, Urod, Use1, Usp14, Usp33, Vim, Wdr13, Wsb2, Ypel3, Zfp180, Zfp330, Zwint

Down-regulated or lower (280):
Srsf5, Clk4, Dctn5, Mfn2, Hmgn1, Gpm6a, Penk, Srrm2, Rgs4, Copb2, Atp6v1c1, Ppp2ca, Fmnl1, RGD1563521, Cd99l2, Ywhah, Ppp3ca, Gda, Prps1, Plpp3, Trim2, Stard7, Ccnt2, Ppp1r1b, Pnck,
Arpc1a, Tac1, Tspyl4, Rassf5, Ramp1, Eif5, Sv2b, C18h18orf32, Fhl1, Babam2, Cbln2, St3gal5, Cacna2d1, Tmem147, Ncdn, L1cam, Strn4, Scd2, Park7, Ankmy2, Ywhag, Slc25a36, Kmt2e, Klf7, Hk1,
Gria2, LOC120102456, Glod5, Zeb1, Phyhip, Sccpdh, Rtl8a, Hspa8, Bcas2, Zfp414, Hprt1, Tspan3, Sst, Rnasek, Ddx6, Peli1, Psma4, Zfhx4, Selenof, Faim2, Mtpn, Ldhal1, Oxr1, Impact, Dlg1,
Ppp1r9b, Enc1, Pgrmc1, Gpm6b, Kifap3, Fez1, Mapk8ip1, Kifbp, Atp6v0b, Scp2, Tubb4b, Sorbs2, Aldh3a2, Gsta2, S100b, Npy, Psmd6, Dync1i2, Ndfip1, Alcam, Nit1, Atp1b1, Ccn3, Chst2, Wbp2,
Snw1, Serp1, Tnfsf12, Gpr85, Anp32e, Kcnb1, Rnf5, Arhgef3, Tsc22d1, Cacna2d3, Clu, Rpl12, HIAT1, Btbd1, Pde10a, Anapc11, Lamp1, Camk2b, Smap2, Ndufa10l1, Grin1, Meg3, Atp2b1, Marcks, Atp5mc3,
Gnao1, Snn, G3bp2, Calm3, Rtn4, Crym, Armcx3, Ndrg4, Rybp, Cox7b, Ube2b, Cyp51, Epha5, Dlgap4, Rtn1, Dync1li2, Rab3a, Syt17, Rpl6, Slc17a7, Prpsap2, Large1, Zfp644, Ap2m1, Arl2bp,
Arl8b, Lrrc4b, Cdc50a, Wdr1, Pmvk, Tyro3, Ntm, Cert1, Acsl3, Sirt5, Sdcbp, Gpr88, Stmn1, Alas1, Uba2, Scoc, Cstb, C1qtnf4, Lrp1, Apoe, Ppp2cb, Marchf6, Syt5, Ahdc1, Rere,
Psma1, Fbxo11, Maf1, B3galnt1, Mrps35, Degs1, Plk2, Rbbp7, Gars1, Gap43, Wipf3, Sparcl1, Tollip, Cand1, Bsn, Nudt16l1, Scg5, Terf2ip, Mtcl1, Pcbp1, Coa5, Ttyh1, Pdpk1, Secisbp2l, Kcna2,
Kcnab1, Mal2, Coprs, Trappc2, Adam15, Chmp5, Apba2, Timm22, Atp6v1a, Ddn, Plcb1, Smim48, Pde4b, Klhl13, Usp5, Slc4a4, Bnip3l, Canx, Dnaja2, Ddx24, Exd2, Adora2a, Cavin3, Ubl3, Spetex2gl1,
Dst, Cplx2, Slc25a4, Dusp2, Pdia3, Macir, Rrp7a, Elmod1, Camk2n1, Mob4, Csde1, Epha4, Klc1, Pkig, Rps11, Pi4ka, Rab11b, Map1b, Mpnd, Hfe, Ptprn2, Plp1, Mrpl10, Btbd10, Cxxc5,
Gnb1, Grm3, Vsnl1, Cx3cl1, Ctbp1, Lamtor2, Baiap2, Ibsp, Gja1, Bcr, Tbca, Hrh3, Kctd1, Hpca, Ccni, Pum2, Elfn2, Nsf, Akap11, Msrb1, Nell2, Mpc1, Negr1, Lbhd2, Akr1a1,
Trio, Swi5, Rbm39, Atrnl1, Trrap
